Genes Down-Regulated In HD Grade 2 Markers In Human Caudate Nucleus (HG-U133A) GSE3790
Homo sapiens, Enrichr library HDSigDB Human 2021

Study: GSE3790
Set type: gene signatures collected for Huntington's disease research
Resource: https://www.hdinhd.org/

Genes (816):
AAK1, AASDHPPT, ACHE, ACLY, ACOT7, ACTB, ACTL6B, ACTN1, ACTN2, ACTR10, ACTR2, ACTR3B, ADAM23, ADAMTS3, ADARB1, ADCY1, ADCY3, ADCY9, ADD2, ADGRB2, ADGRB3, ADGRL1, ADORA2A, AGAP2, AK5,
AKAP11, AKAP12, AMPD2, AMPH, ANKMY2, ANO3, ANXA6, AP1G2, AP1S1, AP3B2, APOC1, ARF3, ARF4, ARG2, ARHGAP32, ARHGAP44, ARHGDIA, ARHGEF9, ARMCX2, ARPC2, ARPC5L, ARPP19, ARPP21, ATP1A1, ATP1A3,
ATP2A2, ATP2B1, ATP2B2, ATP2B3, ATP5F1B, ATP5F1C, ATP5MC3, ATP5MG, ATP5MGL, ATP5MJ, ATP5PD, ATP6AP2, ATP6V0C, ATP6V1A, ATP6V1B2, ATP6V1D, ATP6V1E1, ATP6V1G2, ATP6V1H, ATP8A1, ATP8A2, ATRNL1, B3GALNT1, B3GNT2, B4GALT6,
BAIAP2, BASP1, BBLN, BCL11A, BCL11B, BCR, BEX1, BEX2, BEX4, BLCAP, BRINP1, BRSK2, BSCL2, BSN, BSPRY, BTBD8, BUB1B-PAK6, BZW2, C2CD2L, CA11, CA12, CABP1, CACNA1A, CACNA1I, CACNA2D3,
CACNB2, CACNB3, CACNB4, CACNG3, CACNG4, CALB1, CALM1, CALM3, CALY, CAMK1, CAMK1D, CAMK1G, CAMK2A, CAMK2B, CAMK2N1, CAMKK2, CAMKV, CAMSAP1, CAMTA1, CAMTA2, CAP2, CBX6, CCDC85B, CCDC88C, CCT2,
CD200, CDC40, CDC42, CDC50A, CDH12, CDH18, CDH6, CDH7, CDHR1, CDK14, CDK5, CDK5R1, CDK5R2, CDKN2D, CDO1, CDR1, CDR2, CELF3, CEP170B, CGREF1, CHD3, CHGB, CHL1, CHMP3, CHN1,
CHRM3, CHST15, CISD1, CIT, CKMT1A, CKMT1B, CLASP2, CLCN4, CLPTM1, CLTB, CNKSR2, CNNM1, CNR1, COCH, CORT, COX7A2L, COXFA4, CRYM, CSPG5, CSRNP3, CX3CL1, CYCS, CYFIP2, CYLD, CYP46A1,
CYRIA, DACH1, DAPK1, DBP, DCAF6, DCLK1, DCPH1, DCTN3, DCX, DDA1, DDHD2, DDN, DDO, DEAF1, DENND1B, DGKB, DGKI, DGKZ, DGUOK, DHRS11, DIAPH2, DIRAS2, DKK3, DLC1, DLG2,
DLG4, DLGAP2, DLGAP4, DMTN, DMXL2, DNAJA2, DNAJC12, DNM1, DNM1L, DNM3, DOCK3, DOCK4, DPP6, DPY19L2, DPY19L2P1, DPY19L2P2, DPYSL4, DRD1, DRD2, DUSP8, DYNC1I1, DYNLT3, ECPAS, EEF1A2, EFNB3,
EGR1, EGR3, EGR4, EID1, ELAPOR1, ELOVL4, EML1, ENC1, ENO2, ENSA, ENTPD3, ENTPD6, EPB41L1, EPCAM, EPHB6, ETV1, EVL, EXTL2, EYA1, F12, F8A1, F8A2, F8A3, FAIM2, FAM149A,
FAM216A, FAM234B, FAM3C, FAR2, FBXL15, FBXL18, FBXO3, FBXO34, FBXO41, FGF12, FGF13, FGF14, FGF9, FIG4, FKBP11, FKBP1A, FKBP1B, FKBP1C, FNBP1L, FOCAD, FOXP1, FRY, FXYD7, G3BP2, GABARAPL1,
GABARAPL3, GABBR1, GABBR2, GABRA1, GABRA4, GABRA5, GABRB3, GABRD, GABRG2, GAD1, GAD2, GAP43, GAS7, GDE1, GHITM, GLRB, GLS, GLS2, GNAL, GNAO1, GNB1, GNB5, GNG3, GNG7, GNPTAB,
GOT1, GP1BB, GPC5, GPHN, GPI, GPR6, GPR88, GPRASP1, GRB10, GRIA1, GRIA2, GRIA3, GRIN1, GRM1, GRM3, GRM5, GUCA1A, GUCA1ANB-GUCA1A, GUCY1A1, GUCY1B1, GULP1, H2AZ1, HCN2, HEY1, HINT1,
HIVEP2, HLF, HMCES, HMGCR, HMOX2, HOMER1, HOPX, HPCA, HPCAL4, HPRT1, HRAS, HRH3, HSPA12A, HSPA13, HSPH1, HTR2C, HTR4, ICAM5, IDH3G, IDS, INA, INPP4A, INPP5A, INPP5F, INSM1,
IPCEF1, IQSEC1, ITFG1, ITGB1BP1, ITPKA, ITPR1, JCAD, JPH3, JPT1, KALRN, KATNB1, KCNAB1, KCNAB2, KCNB1, KCND2, KCND3, KCNF1, KCNH2, KCNIP1, KCNIP2, KCNJ4, KCNK1, KCNQ2, KCNV1, KIAA0513,
KIF3C, KIF5A, KIFAP3, KL, KLC1, KLHDC3, KLHL2, L1CAM, LAMP5, LARGE1, LDB2, LDHA, LDLRAD4, LDOC1, LGALS8, LMO3, LMO7, LPCAT4, LPL, LRP3, LRPAP1, LRRC49, LRRC8B, LRRN3, LRRTM2,
LY6E, LY6H, LYRM9, LZTS1, LZTS3, MAD1L1, MAGEL2, MAN1A1, MAP1A, MAP1S, MAP2, MAP2K1, MAP2K4, MAPK1, MAPK8IP2, MAPK9, MAPRE3, MARK4, MAST3, MBNL2, MCTP1, MDH1, MDH2, ME3, MEG3,
MEIS2, MFSD2B, MIA3, MICAL2, MIF, MKRN1, MKRN4P, MLLT11, MMD, MME, MN1, MOAP1, MPPE1, MPPED2, MRPL15, MRTFB, MSANTD3-TMEFF1, MSH2, MTHFD1, MXRA7, MYH10, MYL6B, MYT1L, NAGPA, NAP1L2,
NAP1L3, NBEA, NCAN, NCDN, NCS1, NDEL1, NDFIP1, NDRG3, NDRG4, NDST3, NDUFA5, NDUFA8, NDUFAB1, NDUFB2, NDUFS3, NDUFS8, NDUFV2, NECAB2, NECAP1, NEDD4L, NEFH, NEFL, NEFM, NELL2, NETO2,
NIT2, NLGN1, NLGN4X, NLGN4Y, NME1, NMNAT2, NOMO1, NOMO2, NOMO3, NPAS2, NPTN, NPTX1, NPY, NPY1R, NRGN, NRIP3, NRXN1, NRXN3, NSF, NSG1, NSG2, NTRK3, NUDT10, NUDT11, OGDHL,
OLA1, OLFM1, OPA1, OPCML, OPRK1, OSBPL8, OXCT1, P2RX5, PAFAH1B1, PAIP1, PAK3, PAK5, PAK6, PAM, PASK, PBX3, PCDH11X, PCDH11Y, PCDH8, PCLO, PCMT1, PCNT, PCP4, PCSK1, PCSK1N,
PCSK2, PDE10A, PDE1B, PDE2A, PDLIM7, PDP1, PDPK1, PDPK2P, PDYN, PDZD2, PEG10, PEG3, PENK, PGAP4, PGBD5, PGK1, PGRMC1, PHACTR1, PHF24, PHLDA1, PHYHIP, PI4KA, PIK3CB, PIN1, PJA1,
PKP4, PLCB1, PLCL2, PLD3, PLEKHB2, PLK2, PLPPR1, PLPPR4, PNMA2, PNMA8A, POLR2K, PPFIA4, PPP1R16B, PPP1R1A, PPP1R7, PPP2R1A, PPP2R2B, PPP3CA, PPP3CB, PPP3R1, PREPL, PRKACB, PRKAG2, PRKAR1B, PRKAR2B,
PRKCB, PRKCD, PRKCG, PRKCH, PRKCZ, PRMT8, PRR7, PSD, PSD3, PSMC3, PTDSS1, PTK2B, PTPRN, PTPRN2, PTPRO, PTPRR, PTPRT, R3HDM1, RAB15, RAB26, RAB2A, RAB3A, RAB40A, RAB40AL, RAB40B,
RAB6A, RAB6B, RAB6C, RAB6D, RABGAP1L, RALYL, RAP1GAP, RAP1GAP2, RAPGEF4, RAPGEFL1, RARB, RASGRP1, RASGRP2, RBFOX1, RBFOX2, RBP4, RCAN2, REEP1, REEP5, RFK, RGS14, RGS17, RGS2, RGS20, RGS4,
RGS7, RGS9, RHOBTB2, RIC8B, RIMBP2, RIMS2, RIMS3, RIT2, RNF103-CHMP3, RNF128, RNF208, RNF41, RNF6, RNFT2, ROCK2, RPF1, RPH3A, RSRP1, RTN1, RTN2, RUFY3, RUNDC3A, RUNDC3B, RYR2, SACS,
SCAMP1, SCAMP5, SCG2, SCG3, SCG5, SCN1A, SCN2A, SCN2B, SCN3A, SCN3B, SCN8A, SEC23A, SEH1L, SEPTIN11, SEPTIN5, SERPINI1, SEZ6L2, SH3BP5, SH3GL2, SHANK2, SHC3, SIPA1L1, SIX3, SLC12A5, SLC1A1,
SLC1A6, SLC24A3, SLC25A12, SLC25A22, SLC25A32, SLC25A4, SLC4A3, SLC8A2, SLC9A6, SLC9A7, SLIRP, SLIT2, SLITRK3, SLITRK5, SLK, SMARCD3, SMIM10L1, SMPD3, SMYD3, SNAP25, SNAP91, SNAPC5, SNCA, SNCB, SNN,
SNRPN, SNTG1, SNURF, SNX10, SORBS2, SORCS3, SPECC1L, SPOCK3, SPTB, SPTBN2, SRD5A1, SRM, SST, SSX2IP, ST6GALNAC5, ST8SIA3, STK26, STMN2, STXBP1, SUB1, SUCLA2, SULT4A1, SUMO3, SUSD4, SV2A,
SV2B, SV2C, SYN1, SYN2, SYNGR3, SYNJ1, SYP, SYT1, SYT2, SYT5, TAC1, TAF9, TAGLN3, TBC1D30, TBC1D9, TCAF1, TESC, THOC7, THY1, TMEFF1, TMEM120B, TMEM14A, TMEM14B, TMEM14C, TMEM14DP,
TMEM14EP, TMEM158, TMEM268, TMEM35A, TMEM45A, TMEM59L, TMEM70, TMOD1, TOMM20, TOMM34, TOMM70, TPBG, TPD52, TPD52L1, TRA, TRAC, TRANK1, TRIM37, TSPAN13, TSPAN7, TSPOAP1, TSPYL1, TSPYL2, TSPYL4, TSPYL5,
TSPYL6, TUBB2A, TUBB4A, TUBGCP4, TUSC3, UBE2B, UBE2K, UBE2M, UBE2N, UBE2NL, UCHL1, UCHL3, UGP2, ULK1, UQCRC2, UQCRFS1, UQCRFS1P1, UQCRH, UQCRHL, UROS, USP25, VAMP2, VDAC1, VLDLR, VRK1,
VSNL1, WASF1, WDR47, WIF1, XK, YARS1, YPEL1, YWHAB, YWHAE, YWHAH, YWHAZ, ZC3H15, ZMAT4, ZNF365, ZNF467, ZNHIT3
